# Genes Enriched In Astrocytes Vs Microglia Or Oligodendrocytes PMID23954174

Organism: Homo sapiens
Source: Enrichr library HDSigDB Human 2021
Set type: gene signatures collected for Huntington's disease research
Resource: https://www.hdinhd.org/

Genes (1855):
AACS, AAK1, AASS, ABAT, ABCA5, ABCB9, ABCD3, ABCD4, ABCG4, ABHD11, ABHD14B, ABHD17B, ABHD18, ABHD4, ABHD8, ABTB2, ACAA2, ACACA, ACACB, ACAD11, ACADL, ACADSB, ACADVL, ACAP3, ACAT2,
ACBD4, ACKR3, ACO2, ACOT1, ACOT11, ACOT2, ACOT6, ACOX1, ACSBG1, ACSL3, ACSL6, ACSS1, ACSS2, ACTA2, ACTN4, ACTR10, ACTR3B, ADAM23, ADCY2, ADCYAP1R1, ADD3, ADGRB1, ADGRB2, ADGRB3, ADGRL1,
ADK, ADORA1, ADORA2A, ADORA2B, ADRA2A, AEN, AFAP1, AFG1L, AGK, AGL, AGPAT3, AGPAT5, AGRN, AGT, AHCYL1, AHDC1, AIF1L, AIFM3, AIMP2, AK3, AK4, AK4P3, AKAP7, AKT2, AKT3,
ALCAM, ALDH1A1, ALDH1L1, ALDH2, ALDH4A1, ALDH5A1, ALDH6A1, ALDH7A1, ALDOA, ALDOC, ALG2, ALKBH7, ALPL, ALS2CL, AMACR, AMD1, AMER1, AMER2, AMIGO1, AMMECR1L, AMOT, AMPD2, AMY1A, AMY1B, AMY1C,
AMY2A, AMY2B, ANGPTL4, ANK2, ANKRD12, ANKRD28, ANKRD29, ANKRD46, ANKS1A, ANO1, ANTXR1, ANXA5, AOC3, AOX1, AP3B2, AP5S1, APBA2, APC, APC2, APH1A, APH1B, APLN, APLP1, APLP2, APOC1,
APOE, APOO, APPL2, AQP11, AQP4, ARAP2, ARHGAP21, ARHGAP29, ARHGAP35, ARHGEF10L, ARHGEF12, ARHGEF17, ARHGEF19, ARHGEF25, ARHGEF26, ARHGEF4, ARHGEF9, ARL2BP, ARL3, ARL6, ARMC6, ARRB1, ARX, ASAP2, ASB8,
ASIC2, ASPG, ASPHD2, ASRGL1, ASS1, ASTN1, ATE1, ATF5, ATL2, ATP13A5, ATP1A2, ATP1B1, ATP1B2, ATP2A2, ATP2B2, ATP5F1A, ATP5F1B, ATP5F1C, ATP5F1D, ATP5MC3, ATP5ME, ATP5MJ, ATP5MK, ATP5PB, ATP5PF,
ATP6V0A1, ATP6V0E2, AVPI1, AXL, B3GALT1, B3GLCT, B3GNT2, B9D1, BAALC, BACE1, BBS4, BCAM, BCAN, BCAR1, BCAR3, BCHE, BCKDHB, BCL2, BCL2L2, BCL6, BCR, BDH1, BDH2, BEX1, BEX2,
BHLHE40, BICC1, BICD1, BLZF1, BMP1, BMP7, BMPR1A, BMPR1B, BOC, BOD1, BOD1L2, BPNT2, BRINP3, BTBD17, BTD, BTRC, C1QTNF12, C1QTNF5, CA2, CACFD1, CACNA1C, CACNA2D1, CACNA2D2, CADM2, CADM4,
CALD1, CALM1, CAMK2G, CAMK2N1, CAP2, CAPN2, CARMIL1, CASKIN2, CAVIN1, CAVIN3, CBFA2T3, CBR3, CBS, CBX5, CBX6, CC2D2A, CCDC141, CCDC190, CCDC28B, CCDC32, CCDC66, CCDC80, CCDC85A, CCDC88A, CCDC9B,
CCL21, CCL27, CCN1, CCN2, CCND2, CCND3, CCSER2, CD248, CD320, CD63, CD99L2, CDADC1, CDC14B, CDC14C, CDC16, CDC25B, CDC42BPA, CDC42EP1, CDC42EP4, CDH19, CDH2, CDH4, CELSR1, CEND1, CEP19,
CERS4, CERS5, CFAP20, CFAP36, CHADL, CHCHD10, CHCHD2, CHCHD2P9, CHCHD3, CHCHD6, CHI3L1, CHIC1, CHPF, CHPT1, CHRDL1, CHST1, CHST10, CHST2, CIBAR1, CIDEB, CIPC, CISD1, CKAP5, CKB, CLASP1,
CLCN1, CLCN2, CLCN3, CLDN10, CLDN12, CLIP3, CLMN, CLU, CLUH, CMBL, CMSS1, CMTM5, CNIH1, CNN1, CNN3, CNNM2, CNR1, CNTFR, CNTLN, CNTN1, COBLL1, COG7, COL16A1, COL1A2, COL5A3,
COLGALT2, COPS3, COQ7, COQ9, CORO2B, COX11, COX5A, COX6C, COX7A1, COX7A2, COX7A2P2, COX7B, COXFA4L2, CPE, CPEB1, CPEB3, CPEB4, CPNE2, CPPED1, CPQ, CPT1A, CPT2, CRB2, CREBL2, CRIM1,
CRIP1, CRISPLD2, CROT, CRTC3, CRY2, CRYM, CS, CSDC2, CSGALNACT1, CSPG4, CSPG5, CSRP1, CTDSPL, CTH, CTIF, CTNNA1, CTNNA2, CTNND2, CTXND1, CXCL14, CYB5B, CYC1, CYCS, CYP2D6, CYP2D7,
CYP2J2, CYP4F11, CYP4F12, CYP4F2, CYP4F3, CYP51A1, CYP7B1, DAAM2, DAB1, DAG1, DANCR, DAP3, DARS1, DBI, DBN1, DBP, DBX2, DCHS1, DCLK1, DCLK2, DCTN4, DDAH1, DDC, DDHD1, DDIT4,
DDIT4L, DDO, DDR1, DDT, DDTL, DDX25, DECR1, DENND2B, DESI2, DEXI, DGCR6, DGCR6L, DGKB, DHCR24, DHCR7, DHRS13, DHRS7, DHTKD1, DIAPH3, DIDO1, DIO2, DIPK1B, DIRAS2, DKK3, DLAT,
DLD, DLG3, DMP1, DMRTA2, DMWD, DNAAF9, DNAH7, DNAI1, DNER, DNM1L, DNPEP, DOCK1, DOK7, DOLK, DPM1, DPY19L3, DPYSL3, DPYSL4, DRP2, DTNA, DTX1, DUSP22, DYNC2H1, DZANK1, E2F6,
ECE1, ECHDC2, ECHS1, ECI1, ECI2, ECSIT, EDNRA, EDNRB, EFEMP1, EFEMP2, EFHD1, EFNA1, EFR3B, EFS, EGFL8, EGFR, EHBP1, EHD2, EHD3, ELMO2, ELMOD3, ELOVL2, ELOVL5, ELOVL6, ELOVL7,
ELP4, EMC3, EMC7, EMC9, EML1, EMP2, EMSY, ENAH, ENDOG, ENHO, ENKD1, ENO1, ENPP5, ENTPD2, EOGT, EOLA1, EOLA2, EPDR1, EPHB1, EPHB6, EPHX1, EPHX2, EPM2AIP1, EPN2, EPS8,
ERG28, ERLEC1, ESYT2, ETFA, ETFB, ETNPPL, ETV4, EVA1A, EVA1C, EVC2, EZR, F3, FABP5, FABP5P3, FABP7, FADS1, FADS2, FADS3, FAH, FAHD1, FAHD2A, FAHD2B, FAM107A, FAM110B, FAM162A,
FAM163A, FAM171A1, FAM171B, FAM181A, FAM181B, FAM184A, FAM20A, FAM20C, FAM216A, FAM222B, FAM228B, FAM8A1, FARP1, FARP2, FARS2, FASTK, FAT1, FAT3, FBLN1, FBLN2, FBRSL1, FBXO10, FBXO2, FBXO21, FBXO31,
FBXO44, FBXO8, FDFT1, FDPS, FDX1, FDXR, FEM1A, FERMT2, FEZ1, FEZF2, FGD6, FGF1, FGFBP3, FGFR1, FGFR3, FGFRL1, FH, FJX1, FKBP10, FKBP14, FKBP3, FLRT1, FLYWCH1, FMC1, FMC1-LUC7L2,
FNDC4, FNDC5, FOLH1, FOLH1B, FOXG1, FOXO1, FOXP4, FOXRED2, FOXS1, FREM2, FRMPD1, FSTL1, FUT8, FXN, FXYD1, FYRD1, FZD1, FZD10, FZD2, FZD4, FZD9, GAA, GABARAPL1, GABARAPL3, GABBR1,
GABRB1, GABRG1, GALE, GALNT16, GALNT18, GAPDH, GAREM1, GAREM2, GATAD1, GCA, GCAT, GCSH, GDAP1L1, GDF1, GDF10, GDPD1, GDPD2, GFAP, GFRA2, GGACT, GGPS1, GGT7, GHR, GJA1, GJA4,
GJB2, GJB6, GJC2, GLDC, GLI1, GLI3, GLIS2, GLRB, GLRX2, GLUD1, GLUD2, GLUL, GNA11, GNAO1, GNG11, GNG12, GOLGA1, GPAM, GPC1, GPC5, GPD1, GPD2, GPER1, GPHN, GPI,
GPM6A, GPM6B, GPR146, GPR153, GPR156, GPR162, GPR19, GPR20, GPR37, GPR37L1, GPRC5B, GPRC5C, GPSM2, GPT, GPT2, GRAMD1C, GRAMD2B, GRAMD4, GREB1, GRHL1, GRIA2, GRIK5, GRIN2C, GRINA, GRK3,
GRM3, GRM4, GSTK1, GSTM1, GSTM2, GSTM3, GSTM4, GSTM5, GSTT1, GSTZ1, GTF2I, GTF2IRD1, GUCY1A1, GUCY1B1, GULP1, GYS1, H2AC18, H2AC19, H2BC10, H2BC11, H2BC21, H2BC4, H2BC5, H2BC6, H2BC7,
H2BC8, H3C13, H3C14, H3C15, HACD1, HACD2, HACD3, HACL1, HADH, HADHB, HAGHL, HAPLN1, HBEGF, HDAC4, HDAC7, HDGFL3, HDHD2, HDHD3, HEPACAM, HEPH, HERC3, HES5, HEY1, HEYL, HHATL,
HIBADH, HIBCH, HIF3A, HIGD1B, HIP1, HIP1R, HK1, HLF, HMGB3, HMGCS1, HMGN3, HOMEZ, HOOK3, HOPX, HPDL, HR, HRC, HSD11B1, HSD17B7, HSDL2, HSF2, HSPA2, HSPA4L, HSPB2, HSPB8,
HTRA1, HUNK, HYAL1, HYAL2, ID3, ID4, IDE, IDH3A, IFIT3, IFT122, IFT27, IFT43, IFT57, IFT81, IGDCC4, IGF2R, IGFBP2, IGFBP5, IGLON5, IGSF1, IGSF11, IGSF21, IGSF3, IKBIP, IKZF5,
IL17RC, IL17RD, IL18, IL33, IL34, INF2, INHBA, INHBB, INPP5A, INPPL1, INSR, IQSEC1, IRAG1, IRAK1BP1, IRS1, ITGA7, ITGAV, ITGB8, ITIH3, ITPA, ITPR1, IVD, IZUMO4, JAG1, JAGN1,
JAKMIP1, JKAMP, KANK1, KANK2, KANSL3, KANTR, KATNBL1, KBTBD11, KBTBD4, KCNAB1, KCNB1, KCNC4, KCND2, KCNIP3, KCNJ10, KCNJ16, KCNK1, KCNK10, KCNN2, KCNN3, KCNQ1OT1, KCNQ4, KCTD15, KCTD17, KCTD5,
KDM5B, KGD4, KHDC4, KIAA0408, KIF1A, KIF1C, KIF21A, KIFAP3, KIFC3, KLF12, KLF15, KLF9, KLHDC9, KLHL13, KLHL28, KLHL32, KLHL5, KLHL8, KPTN, KTN1, KYAT1, KYAT3, L2HGDH, LAMA2, LAMA5,
LAMB2, LAMC1, LANCL2, LAPTM4B, LCAT, LDHB, LDLR, LGALS4, LGALSL, LGI1, LGI4, LHPP, LHX2, LIAS, LIMCH1, LIMD1, LIME1, LIMS2, LINGO4, LIX1, LMCD1, LMO1, LMO4, LONP2, LPP,
LRFN3, LRFN4, LRIG1, LRP4, LRRC32, LRRC4B, LRRC58, LRRC75B, LRRC8A, LRRK2, LRRN1, LRRN2, LRTM2, LRTOMT, LSAMP, LTBP1, LTBP3, LURAP1, LUZP2, LXN, LYNX1, LYNX1-SLURP2, LYPD6, LYRM4, LYSMD2,
MACF1, MAGED1, MAGED2, MAGEH1, MAGI3, MAIP1, MANEAL, MANSC1, MAOB, MAP2, MAPDA, MAPK10, MAPK8IP3, MAPRE2, MAPRE3, MAPT, MARCHF6, MARK1, MAST4, MAT2A, MBOAT2, MCC, MCRIP2, MCUR1, MDGA1,
MDGA2, MDH1, MDH2, MDK, ME1, ME3, MEGF10, MEIS2, MEN1, METAP1D, METRN, MFAP1, MFAP3L, MFGE8, MFN1, MFRP, MFSD2A, MGAT3, MGLL, MGP, MGST1, MICALL2, MICOS10-NBL1, MID1IP1, MIGA2,
MIR100HG, MKKS, MLC1, MLLT10, MLST8, MMD, MMD2, MMP11, MMP14, MMUT, MNMIP1, MOCOS, MOCS2, MORN4, MOSPD1, MPDU1, MPHOSPH8, MPPED1, MPPED2, MPRIP, MPST, MPV17, MPV17L, MPV17L2, MRAS,
MRO, MRPL18, MRPL44, MRPL45, MRPL47, MRPL55, MRPS22, MRPS26, MRPS31, MRPS34, MRPS6, MSANTD3, MSANTD4, MSI2, MSMO1, MT-ND4, MT-ND4L, MT1X, MT2A, MT3, MTARC2, MTCH2, MTCL1, MTERF2, MTFP1,
MTHFD1, MTIF2, MTSS2, MTX3, MUL1, MVD, MVK, MYH11, MYH14, MYL4, MYL6, MYL9, MYLK, MYO10, MYO6, MYOM3, MYORG, MYRIP, N4BP2, NAA15, NAAA, NACC2, NAP1L5, NAPRT, NAT8,
NAT8B, NBEAL1, NBL1, NCAM1, NCAN, NCK2, NCKAP1, NCOA1, NDP, NDRG2, NDRG4, NDUFA12, NDUFA13, NDUFA5, NDUFA8, NDUFAF4, NDUFAF6, NDUFB10, NDUFB2, NDUFB4, NDUFB6, NDUFB7, NDUFB9, NDUFC1, NDUFC2,
NDUFC2-KCTD14, NDUFS1, NDUFS3, NDUFS5, NDUFS7, NDUFV1, NDUFV2, NDUFV3, NEDD4, NEDD4L, NEK8, NEO1, NET1, NFAT5, NFIA, NFIB, NFYC, NGEF, NGRN, NHLRC1, NHSL1, NIF3L1, NIPA1, NKAIN4, NKD1,
NLGN2, NLGN3, NLN, NMNAT1, NNAT, NOTCH3, NPAS3, NPDC1, NPHP3, NPY1R, NR1D1, NR1D2, NR1H3, NR2E1, NR2F1, NR2F2, NRARP, NRBP2, NRCAM, NRIP2, NRXN1, NRXN2, NSDHL, NSG1, NSMCE3,
NSMF, NT5C3B, NT5DC3, NTM, NTRK2, NTSR2, NUDT10, NUDT11, NUDT19, NUP37, NWD1, NXN, OAF, OAT, OAZ2, OCRL, OGFOD3, OGN, OGT, OLFML1, OLIG1, OLIG2, OMG, OPLAH, OR51E1,
ORC6, OSBPL1A, OSBPL5, OSCP1, OSGEPL1, OTUB2, OXNAD1, P3H4, P4HA2, P4HTM, PABPN1, PACRG, PACRGL, PACSIN3, PAFAH2, PALLD, PAM16, PAMR1, PANTR1, PAPSS2, PAQR4, PAQR6, PAQR7, PAQR8, PARD3,
PARD6G, PARM1, PARS2, PAX6, PBXIP1, PC, PCBP4, PCDH1, PCDH10, PCDH17, PCDH18, PCDH19, PCDH20, PCDHB11, PCDHB12, PCDHB14, PCDHB5, PCDHB7, PCDHGA9, PCGF5, PCLAF, PCMTD2, PCNX1, PCOLCE, PCSK6,
PCYT2, PDE8A, PDE8B, PDE9A, PDGFRB, PDGFRL, PDHA1, PDHA2, PDHB, PDHX, PDK2, PDK4, PDLIM3, PDLIM5, PDLIM7, PDP1, PDPN, PDXP, PDZPH1P, PER3, PERP, PEX11A, PEX13, PFDN1, PFKM,
PFKP, PFN2, PFN4, PGAM1, PGAM4, PGAP4, PGGHG, PGK1, PGM1, PGP, PHACTR1, PHF21A, PHF21B, PHGDH, PHKA1, PHKG1, PHLDA3, PHLDB2, PHLPP1, PHYH, PI4KA, PIGC, PIGG, PIGP, PIGS,
PIGY, PIK3IP1, PIK3R3, PIP4P2, PIPOX, PITPNC1, PITPNM2, PKD1, PKD2, PLA2G7, PLAAT3, PLAC9, PLAGL1, PLCB1, PLCD1, PLD2, PLEKHB1, PLEKHH3, PLIN3, PLIN4, PLPP3, PLPP7, PLS3, PLXNB1, PMM1,
PMVK, PNCK, PNISR, PNPLA6, POLR3H, POMGNT2, POR, PORCN, POU2F1, POU3F2, POU3F3, PPA1, PPA2, PPARA, PPP1R1B, PPP1R3C, PPP1R3D, PPP1R3G, PPP2R2B, PPP2R5A, PPP2R5B, PRADC1, PRDM16, PRDM5, PRDX1,
PRDX2, PRDX6, PRELID3A, PREX2, PRIM1, PRKAA2, PRKAG2, PRKD1, PRKN, PRNP, PROCA1, PRODH, PRR5, PRRC2B, PRRT1, PRSS50, PRXL2A, PSAT1, PSD3, PSMA4, PSMB5, PSPH, PSTK, PTAR1, PTCH1,
PTGES2, PTGIS, PTH1R, PTK2, PTN, PTPMT1, PTPN13, PTPRD, PTPRF, PTPRG, PTPRS, PTPRT, PTPRZ1, PTRH1, PTTG1, PTTG2, PTTG3P, PURG, PXMP2, PXMP4, PYGB, PYGM, RAB11FIP3, RAB30, RAB34,
RAB3A, RAB9A, RAI1, RALGAPA1, RALGDS, RAMP1, RANBP3L, RANGRF, RAP1GAP, RAPGEF3, RARA, RARB, RARG, RARRES2, RASA2, RASGRP1, RASGRP2, RASL11B, RASL12, RAVER2, RB1, RBBP9, RBMS2, RBP1, RBPMS2,
RCAN2, RCN2, RCN3, RCOR2, RCOR3, RDH11, RDH5, REPIN1, RETSAT, REV3L, RFNG, RFTN2, RFX4, RGCC, RGMA, RGS20, RGS4, RGS5, RHBDD3, RHBDF1, RHCG, RHOJ, RHOT2, RHOU, RHPN2,
RHPN2P1, RIDA, RIPOR2, RLBP1, RND2, RND3, RNF139, RNF182, RNF208, RNF215, RNF24, RNF6, RNFT2, RNPC3, ROBO1, ROM1, RORA, RORB, RPE65, RPUSD3, RRAGA, RRAS, RRS1, RSPH9, RTL8A,
RTL8B, RTL8C, RUFY2, RUFY3, RUNX1T1, RYK, S100A1, S100A13, S100A16, S100B, S1PR1, S1PR3, SALL2, SARDH, SASH1, SAT2, SBK1, SBSN, SC5D, SCARA3, SCD, SCG3, SCG5, SCRG1, SCRN1,
SCRN2, SDC2, SDF2, SDHB, SDHD, SDR39U1, SDSL, SEC14L2, SEC61A2, SELENBP1, SELENOM, SELENOW, SEMA3F, SEMA4A, SEMA4B, SEMA7A, SEPTIN11, SEPTIN7, SEPTIN8, SEPTIN9, SERHL, SERHL2, SERINC1, SERPINB6, SERPING1,
SERPINH1, SERPINI1, SESN3, SFRP5, SFT2D3, SFXN1, SFXN4, SFXN5, SGCB, SGIP1, SH3BGRL, SH3GLB2, SH3PXD2B, SHD, SHISA2, SHISA4, SHISAL1, SHROOM2, SIK3, SIL1, SIRT3, SIRT4, SIRT5, SIX5, SLC12A4,
SLC13A3, SLC13A5, SLC14A1, SLC15A2, SLC16A11, SLC1A2, SLC1A3, SLC20A1, SLC20A2, SLC22A17, SLC22A23, SLC22A4, SLC25A18, SLC25A29, SLC25A3, SLC25A33, SLC25A34, SLC25A4, SLC25A42, SLC25A46, SLC26A6, SLC27A1, SLC29A2, SLC2A10, SLC2A4,
SLC30A10, SLC33A1, SLC35D1, SLC35E4, SLC35G2, SLC38A3, SLC39A12, SLC39A14, SLC41A1, SLC48A1, SLC4A10, SLC4A3, SLC4A4, SLC4A8, SLC5A3, SLC5A6, SLC67A1, SLC68A1, SLC6A1, SLC6A11, SLC6A8, SLC6A9, SLC7A10, SLC7A11, SLC7A4,
SLC8A2, SLCO1C1, SMARCC2, SMARCD3, SMDT1, SMIM20, SMPD1, SMPD2, SMPD4, SMPDL3A, SMTN, SMYD2, SNAP47, SNAPC2, SNAPC3, SNCG, SNED1, SNORD123, SNX14, SNX21, SNX32, SNX33, SOBP, SOD1, SOD2,
SOD3, SORBS1, SORL1, SOX1, SOX2, SOX2-OT, SOX21, SOX8, SOX9, SPAG9, SPARCL1, SPATA31F1, SPATA31F2P, SPCS3, SPEF1, SPON1, SPSB3, SPSB4, SPTAN1, SQLE, SREBF1, SRGAP3, SRSF1, SRXN1, SSPN,
SSX2IP, ST6GALNAC5, ST8SIA5, STARD13, STARD4, STARD7, STEAP3, STIMATE, STK38L, STK39, STOM, STOX2, STRIP1, STT3B, STXBP6, SUCLG1, SUMF2, SUOX, SYDE1, SYN2, SYNE1, SYNE2, SYNJ2BP, SYNM, SYT11,
TAFA5, TAGLN, TAGLN3, TANK, TBC1D19, TBC1D2, TBCEL, TCAF1, TCEAL3, TCEAL5, TCF4, TCF7L2, TCTN2, TEAD1, TECPR1, TEF, TENM4, TESC, TET1, TEX264, TFB2M, TFCP2L1, TFRC, TGFB1I1, TGFB2,
TGFB3, THBS3, THEM4, THNSL2, THRA, THRSP, THUMPD3-AS1, THY1, THYN1, TIMM17A, TIMM8A, TIMM9, TIMP3, TIMP4, TINAGL1, TIPARP, TJP2, TKT, TLCD1, TLCD4, TLCD5, TLE1, TLE2, TLE6, TM2D3,
TM7SF2, TMBIM1, TMC7, TMCC1, TMED1, TMEM106B, TMEM115, TMEM121, TMEM129, TMEM132A, TMEM14A, TMEM177, TMEM18, TMEM184C, TMEM198B, TMEM201, TMEM205, TMEM218, TMEM229A, TMEM242, TMEM25, TMEM254, TMEM263, TMEM35A, TMEM38A,
TMEM41B, TMEM44, TMEM47, TMEM50B, TMEM51, TMEM53, TMEM59, TMEM63B, TMEM80, TMEM9, TMEM98, TMOD2, TMTC2, TMUB1, TMX2, TNFRSF19, TNIK, TNRC6A, TNS2, TOB1, TOM1, TOM1L1, TOM1L2, TOMM40, TOMT,
TOX, TP53I13, TP53INP1, TP53INP2, TPI1, TPM1, TPM2, TPMT, TPRKB, TRAF4, TRAK1, TRAM1L1, TRIB2, TRIL, TRIM32, TRIM9, TRIP10, TRIP4, TRMT9B, TRPM3, TRPS1, TRPT1, TSEN15, TSEN34, TSHZ1,
TSPAN12, TSPAN3, TSPAN5, TSPAN6, TSPAN7, TSPOAP1, TSPYL4, TST, TTBK2, TTC14, TTC3, TTC7B, TTC8, TTYH1, TTYH2, TTYH3, TUBA4A, TUBB2A, TUBB2B, TUBB4B, TULP3, TUSC3, TWSG1, TXN2, TYW5,
UBE2B, UBE2E2, UBE2V2, UBIAD1, UBQLN2, UBR7, UGP2, UNC119, UNC13C, UNC45A, UPP1, UQCR10, UQCR11, UQCRC2, UQCRFS1, UQCRFS1P1, UROD, VANGL1, VASN, VAT1, VCAM1, VCL, VDAC1, VDAC3, VEGFA,
VEZF1, VIM, VLDLR, VMAC, VPS37D, VTN, VWA8, WASF1, WASF3, WASHC2A, WASHC2C, WDR47, WFS1, WIPI1, WLS, WNK2, WNT5B, WNT7A, WNT7B, WRNIP1, WSCD1, WTIP, WWC1, WWC2, WWTR1,
XPNPEP1, XPR1, XYLT2, YAP1, ZBTB16, ZBTB20, ZBTB37, ZBTB5, ZC2HC1A, ZCCHC12, ZCCHC18, ZCCHC24, ZDHHC12, ZDHHC17, ZDHHC18, ZDHHC21, ZEB1, ZER1, ZFP30, ZFP41, ZFPM2, ZFR2, ZFYVE21, ZHX3, ZIC1,
ZIC2, ZKSCAN3, ZKSCAN4, ZMAT3, ZMYM5, ZNF136, ZNF148, ZNF23, ZNF267, ZNF280C, ZNF280D, ZNF286A, ZNF286B, ZNF287, ZNF322, ZNF329, ZNF333, ZNF354A, ZNF354B, ZNF354C, ZNF446, ZNF462, ZNF521, ZNF606, ZNF670,
ZNF768, ZNRF3, ZRANB2, ZSCAN21, ZWINT

Study: PMID:23954174
